Set: BRD-K29642620
Species: Homo sapiens
Database: Harmonizome dataset LINCS L1000 CMAP Chemical Perturbation Consensus Signatures
Set type: small molecule perturbation
Association: gene-small molecule associations by differential expression of gene following small molecule perturbation
Measurement: gene expression by L1000 assay

Increased expression (181):
IL1R1, GPR171, PTGS2, TNFRSF9, FAM66D, ACKR4, CFH, PSMC6, LAMA5, CLEC4E, PTHLH, WFDC2, PRRX1, ACVR1, NDUFB2-AS1, TIMM9, ROR2, LCMT2, ZNF701, REV1, RASSF9, DAPP1, SLC24A1, SNUPN, EXOSC7,
POLR3C, DUSP4, PSG1, PTPRU, ITGB8, SNAPC5, CLEC5A, FUZ, CP, WEE1, BOLA1, ELF3, AMIGO2, MPZL2, ZNF226, MMP19, ANXA4, NSMAF, IKBKB, IFI16, RFPL2, PTGIS, FGFR1, KLHDC2, RBMX,
SERPINB5, MET, CCT6B, KRTAP2-4, NNMT, GSTO1, INSL4, WSB1, LSM6, NEMF, CASP4, HS3ST1, HMGCL, TNFSF14, TM4SF4, RGS17, VAMP4, ADAM28, C14orf93, TMEM185B, F5, MME, ZNF587, S100A2, BAZ1A,
RRM1, BICC1, TP63, LTBP2, CIAO2B, ZNF354A, PHLDA2, LARP7, FRG1, MTCL2, HLA-DOB, PSMB2, CASP8, CASP6, FGGY, NUP43, PRSS16, RBMX2, SPDEF, HCP5, CFAP69, HMGN4, COL7A1, KHNYN, KATNBL1,
NIT2, PLXNB1, DCUN1D1, SCGB1A1, B4GALT5, ZBTB20, KRABD4, CCZ1B, IL2RA, C1orf56, DNALI1, RHOQ, FHIP2B, DCPH1, SIM2, SNAI2, ADNP, GAS1, MAPK9, CSTF1, GPSM2, GSDME, RELN, APOBEC3C, ARF6,
PODNL1, FGF20, LINC00667, SETDB1, COA3, CCDC102B, MR1, PSMA2, NIT1, LAMB3, DNPH1, FBXW12, TGIF1, TMED1, CA1, MEAK7, CUTC, TANC2, POMZP3, ZDHHC4, MRTFB, SLC34A2, TRIM45, PRKD1, NAE1,
IL15RA, TOPBP1, CCL7, OR1E1, WSCD2, ZNF334, METTL9, FOXA1, CCNO, KIF13A, ZNHIT3, ZNF629, KRT15, ZNF562, RASL12, ZNF180, OBP2A, FCAR, MCTP2, CYREN, TRAPPC13, IRS1, DNAJC17, BRD7, TMEM156,
SPTLC3, TAOK1, FBXW4P1, NDST2, NOTCH2NLA, SCD5

Decreased expression (183):
PYCR1, ARF1, AASS, SLC25A3, KCTD5, IL1RAPL1, NAP1L3, GAP43, ATP1A3, CREG1, UGT2A3, ATP5F1B, TAC3, PCBP3, MAST2, ZNF473, CHST7, PLD3, ZMIZ1, KLHL18, RTL8C, AKR1A1, MAN2A1, AHCTF1, TNNT2,
COX6A1, APLP1, AP2S1, LTA4H, SAE1, TSPAN7, TRIM37, OAZ1, SLC9A1, CEP104, COPA, DDAH1, BCL11B, EIF3K, DDOST, CLTCL1, GOT1, ELOA, SULT4A1, DNAJC6, USPL1, COPG1, CYTH4, ZNF197, GNB1,
KIF20A, GUCA1A, MYL7, NAALAD2, DNAJA1, ATP6V0C, MAPRE1, ATOH1, UBB, TOR1B, TUBB4B, ABHD17A, GNA11, FKBP1A, TBC1D4, RNF10, ADGRB3, ACE2, CDC25C, YME1L1, DNAJB6, PRPS1, BRSK2, CDKN2D, CUL3,
PTPRN, PDPK1, TMEM59L, CORO1B, XRCC6, MTMR14, SPINK2, CALY, AKAP8L, SH2B3, KPTN, OLFML2A, EEIG1, ARPC1A, PPP6R3, RABAC1, ISCU, TSLIG3A, ERCC6L, KLK1, RNF130, BOK, JMJD6, DRD3, RBM39,
SIX5, NAGA, VPS8, ACOT7, MAP3K13, MBNL3, DRD4, CACTIN, CLPTM1, SLC15A3, MYO1C, ISG15, GGCX, TUBB3, PRDM14, PPP2R5E, FOXN1, EXO1, PAPOLA, MTMR12, SCAMP2, CSDC2, GPBP1L1, UBE2S, FXYD6,
KDR, MYOG, STRAP, HJURP, FOXE3, SCN2B, E2F8, FAM110D, MAPK8IP2, DNASE2B, ROGDI, GIPC2, NPDC1, WAS, BEST2, CAPZB, CCL17, ATP13A2, TBX10, ATXN7L3B, CDC6, BSG, GLRA1, CHST11, PRKACB,
CNGA3, GNRHR, NCAPH, ZRSR2, FAM53C, CA2, NMRK2, HIVEP3, DMWD, RNASE3, TEK, MCM10, TEX14, ZFAND5, LTK, PTOV1, DTX3, COTL1, GDPD2, RNF11, CNR1, GDF2, SYT5, PPP2R5B, LILRA2,
BRCA2, GPATCH8, TENM3, FKRP, GDI1, ENTPD2, AHCYL2, PBX3
